Organism: Homo sapiens
Source: Harmonizome dataset Tahoe Therapeutics Tahoe 100M Perturbation Atlas
Set type: drug perturbation
Association: gene-drug perturbation associations by differential expression of gene following drug perturbation
Measurement: gene expression by RNA-seq

Increased expression (100):
COL6A3 MYH9 ENO1 TRIO MYOF VEGFA HSP90AB1 MARCKS PLOD2 AKAP12 SMAD3 PKM CALR KCNMA1 VCAN SERPINE1 COL6A2 APLP2 ABCA1 ASPH PPP1R15A STC2 TXNIP HNRNPA2B1 LDHA
HDAC9 SRRM2 SPTBN1 DST ZNF292 FTH1 SCD MSN CD164 HNRNPU NDRG1 EZR HSP90AA1 ZMIZ1 LRRFIP1 ADM SEPTIN9 RPS3 PABPC1 CEP250 EEF2 FLNB SLC38A2 RPL41 SYNJ2
TRAM2 HNRNPA1 IGFN1 ITGA2 RPS12 EEF1A1 SMYD3 UBA6 DSPP MCL1 FMNL2 PRRC2C GPC6 TENM2 JUN TPM3 TXNRD1 YWHAZ PPFIBP1 USP9X LUC7L3 TLN1 AKAP9 MICAL2 BNIP3
MACF1 TGFBI UACA KMT2C CRIM1 SFTPA2 ANKRD1 SPTAN1 ZNF608 VMP1 AKAP13 ETS1 PCM1 PCBP2 YBX1 ANXA2 CSNK1A1 ATXN1 SYNE2 RUNX1 FTL RPS6 MXI1 RAI1 OPTN

Decreased expression (100):
GAPDH, SOD2, KYNU, CDH13, PAPPA, HLA-B, TPT1, VCL, BICC1, HLA-E, SOX5, ACSL4, NABP1, AGAP1, NAMPT, FNIP1, RPS24, HSPA5, GLIS3, IER3, ARFGAP3, WTAP, FUT8, BTG1, GNAS,
DIAPH2, SIPA1L1, NCOA7, FN1, IL6, CASK, HMGA2, PALLD, ZMYND8, UBC, IGFBP3, GBE1, VIM, GNB1, INHBA, TANC2, ADAM12, IQCJ-SCHIP1, NFKBIZ, EIF1, MAP3K5, NT5C2, SRGN, ANKRD10, RHOBTB3,
ABI3BP, LAMP2, RPS23, AFF3, RAI14, TFPI2, TPM4, SMAD2, CLMP, RPL36A, PCBP3, IL6ST, HLA-A, MAGI2, HIF1A, AHI1, ZC3H12C, OSMR, IGFBP7, ZCCHC7, NR3C1, SNX14, RPS25, PHLDB2, RTN3,
RBFOX1, NR6A1, FLOT1, THBS1, LRRC7, RPLP0, IL1RAPL1, BMPR2, RAP1B, CXCL8, AHNAK, GDF15, TTC28, CBFA2T2, PLSCR1, DCBLD1, INTS6, AUTS2, ZBTB20, UBE2B, COL1A1, SLC38A1, ATRX, CPPED1, GREM1

Gene set: Fusidic acid_SNU-423
Fusidic acid perturbation in SNU-423 cell line (Tahoe Therapeutics)
